Gene list: Hydroxyurea-400 mg/kg in Saline-Rat-Spleen-1d
Species: Rattus norvegicus
Database: Enrichr library DrugMatrix
Set type: genes differentially expressed in rat or human cells and tissues after a compound
Resource: https://ntp.niehs.nih.gov/drugmatrix/

Up-regulated or higher (300):
Bri3, Itgb2, Lck, Diaph1, Slpi, Slc40a1, Ep300, Plcg1, Acp5, Wbp1l, Fabp4, Rexo4, C1qa, Pip5k1c, Acaa2, Timp2, Nptxr, Cd48, Rnaset2, Vsir, Tns1, Gpha2, Ptpn11, Il2rb, Ccng1,
Capn15, Npy, Vcam1, Chd4, Cd37, Abcc1, Plac8, Fbxl5, Rilpl2, Pttg1ip, Cela1, Ctsz, Stk10, Fhl1, Ltbp4, Slc48a1, Akr1a1, Acta2, Pld2, RT1-DMa, Micos10, Psma2, Inpp5b, Gldc, Lage3,
Foxn3, Pnpla2, LOC100125365, Hmga2, Septin9, Mbd3, Kank1, Sh3bgrl3, Dock8, Zfp410, Trim28, Mrfap1, Prdx1, Serping1, Ets1, Gpr21, Dstn, Shisa5, Ldhal1, Rad23b, Akr1b1, Lamp1, Papss1, Rpl29, Jchain,
Rpl12, Dusp2, Ywhah, C1qb, Hck, Alpk3, Dlc1, Arrb2, Rps19, Tmem176a, Foxa3, Tpm2, RT1-DMb, Fcgrt, Cyb561a3, Ctsf, Lgals3, Copa, Ccnt2, LOC120101643, Zfx, Ppp1r18, Il16, Psmc4, Glmp,
Tpm4, Ptcd3, Col4a1, Hip1, Vps29, Oxa1l, Ptprj, Slk, Pgap6, Usp2, Dazap1, Npm1, Psme2, Arhgdib, F5, S100a9, Ppp4r3a, Cd63, Psmb9, Ibsp, Faap24, Wipf1, Capn9, Cp, Apobec1,
Pkd2, Pik3cd, Mesd, Mmp2, Tln2, Inhbe, Gatad2b, Anxa1, Rpl10a, Rhog, C1h19orf12, Gpsm3, Katnbl1, Hnrnph3, Irf1, Dlgap4, Fmnl1, Rarres2, Rpsa, Shank3, RT1-Da, Pgm5, Plaat3, Clic2, Pkn1,
Rps6, Aif1, Ppp1r12c, Ncoa1, Dyrk2, Pgk1, Srrm2, Entrep3, Cd53, Slc45a3, Tyrobp, Ctss, Asxl1, Clu, Atp5f1c, Arfgef1, Dapk1, Cox7a2l, Tagln, B3gnt7, Rpl39, Marcks, C1qc, Scn4a, Lrg1,
Fbln5, Cxcl10, Adamtsl2, Pold4, Cdh1, Clic5, Nr1h3, Ak3, Rere, Spic, Tcf4, Prg2, Prpsap2, Hmox1, Slc7a12, Hsbp1, Rab11a, Zcchc7, Nedd4, Cavin1, Ldhb, Man1c1, Tnfsf12, Gstt3, Smpd1,
Calm2, Txnip, Myh9, Spon2, Mgp, Fcmr, Sub1, Pklr, Serpinb9, Pilrb2l2, Zfp36l1, Rrp7a, Srm, Cstb, Tln1, Sparc, Gpnmb, Selenow, Flna, Rps15, Psma6, Rai14, Dnase1l3, Cdc42, Med1,
Cdipt, Lcp2, Itm2c, Fcgr3a, Ercc3, Strn4, Hadh, Smad5, Son, Rpl23, Src, Laptm5, Mfge8, Il2rg, Hnrnpa1, Cd5, Cxcl12, Sptbn1, Ptpn7, Cpb1, Tnf, Acyp1, Ctsc, Banf1, Lcp1,
Rasa3, Mxd4, Clps, Vps51, Pycard, Fgl2, Arap1, Cpa1, Ccdc47, Cav1, Ndufb10, LOC366772, Vegfa, Pdpk1, Ostf1, Cyp1a1, Ctla2a, Kcna2, Fermt3, Rnasel, Sars1, Rpl10, Nop53, Selenop, Mgat3,
Cd44, Lrp1, Ddx24, Eef1g, Ddx27, S100b, Tacr1, Npc2, Tpp1, Baz1b, LOC685020, Copb2, Hfe, Rfc1, Fcna, Ptprc, Slco2b1, Gmfg, Ccl6, Smim7, Cotl1, Jak3, LOC100910973, Psmc2, Popdc2

Down-regulated or lower (300):
Top1, Stmn1, Fam174a, Rpl35a, Bcas2, Itpa, Tfrc, Btf3, Usp32, Xpo7, Serpini2, Rgs12, Kel, Gins1, Dnajc9, Prph, Ncapd2, Minpp1, Ube2b, Nsmaf, Fth1, Rec114, Rbbp7, Abcb10, Rack1,
Guk1, Rmnd5a, Gata1, RGD1564906, Ikzf5, Mpst, Akt2, Usp5, Ran, Rbm3, Luc7l2, Nup93, Nedd4l, Abi1, Urah, Rapsn, Pck2, Atg101, Ube2r2, Gda, Orc6, Selenof, Rps3a, Ppp1cb, Lsm5,
Atp6v0b, Slc16a1, Sod1, Pgam1, Cenpt, Eif2s2, Ckap5, Cltc, Alad, Ap2m1, Rps5, Hnrnpm, Dlgap5, Mrpl18, Bpgm, Hprt1, Spc24, Ccna2, Dennd5a, Lyz2, Tmem134, Ube2j2, Bnip3l, Rbm10, Khk,
Lypla2, Ppp1cc, Gypc, Kgd4, Carhsp1, Nfe2, Amfr, Mknk1, Pacc1, Cs, Hypk, Tmem50a, Gclm, Cdk1, Rps17, RGD1563521, Stmp1, Psmb4, Uqcrh, Tcp11l2, St3gal5, Kmt5a, Ca2, Cyb5a, Emb,
Ppm1a, Espl1, Rexo2, Dek, Hmgb2, Pecr, Phb2, Wapl, Tcp1, Prc1, Skap2, Baat, Nxt1, H2ax, Hipk1, Dut, Lgals3bp, Rps7-ps20, Tmem14c, Vdac2, Hnrnpk, Bzw1, Bola3, Alas2, Cdkn2c,
Mier1, Oas1k, Atad2, Rpia, Sf3b2, LOC120102456, Eef1b2, Hemgn, Tcf19, Ppp1r9b, C1qbp, Kcnn4, Tardbp, Abcb6, Mpp1, Lyl1, Clk3, Atosb, Bzw2, Arf5, Gpbp1, Psmb7, Cisd1, Rsad2, HIAT1,
Hbs1l, Eif2s1, Ndufa3, Rsl1d1, Rpl13a, Ciao2b, Uba2, Rps8, Hspa8, Cdr2, Pop7, Ptpa, Dhrs11, Sdcbp, Ndufb8, Tmpo, Usp7, Slc30a9, Tmcc2, Ctbp1, Srsf11, Tap1, Cnot8, Sfpq, Rmi1,
Tubb5, Hk1, Fbxo7, Memo1, H2az2, Mybl2, Cggbp1, Wbp2, Clns1a, Hmgn1, Fam120a, Urod, Rnf7, Arhgap11a, Uhrf2, Creg1, Abhd8, Stradb, S100a4, Brd7, Mkrn1, Isca1, Prdx2, Ldha, Kifc1,
Cbfb, Tubb4b, Mrps5, B3GNT1, Vamp4, Txn1, Optn, Trnt1, Tspan8, Park7, Trir, Shmt2, Dohh, Cdc45, Fnbp4, Mthfd2, Fam117a, Hmbs, Rpl32, Incenp, Gadd45a, Msl2, Ptpn6, Rnpc3, Mmp14,
Cdv3l1, Snrpb, Trak2, Ndufa5, Mdc1, Ankrd13c, Eif5, Wdr1, Zfand6, Alox15, Med25, Psmd2, Fn3k, Rnf10, Cdc50a, Prps1, Ypel4, Cdca8, Pcbp1, Tpt1, Cic, Mta2, Dhrs1, Ucp2, Haus4,
Racgap1, Usp18, Rps10, Rpl6, Tmem256, Eef1e1, Adora3, Anp32e, Ccni, Nek7, Aurkb, Rita1, Mki67, Mob2, Rrm1, Tagln2, Smox, Asns, Ube2l6, Ybx3, Ceacam9, Nup210, Tuba1b, Atp5mc3, Cks2,
Gch1, Cpeb4, Rnps1, Srd5a3, Cnppd1, Fech, Cd74, Rps20, Cdca4, Btg2, Cib1, Samd9, Furin, Snx3, Abtb1, Gpcpd1, Vdr, Gclc, Mcm5, Lig1, Rps11, Glod5, Smap2, Prf1, Atp6ap2
